Organism: Mus musculus
Source: Enrichr library HDSigDB Mouse 2021
Set type: gene signatures collected for Huntington's disease research
Resource: https://www.hdinhd.org/

Genes (17):
Adam9, Bdnf, Chat, Gata2, Gata4, Hspb1, Lyl1, Mt3, Mtf1, Nefl, Nfkbia, P2rx1, Slit2, Stat1, Syn1, Syp, Taf5l

Gene list: Alzheimer Disease Down-Regulated Genes In CA1 Area Of Hippocampus Colangelo PMID12391607
Study: PMID:12391607
